# TIA1

Organism: Homo sapiens
Source: Harmonizome dataset CM4AI KOLF21J CRISPRi Gene Perturbation Atlas
Set type: gene perturbation
Association: gene-gene perturbation associations by differential expression of gene A following perturbation of gene B
Measurement: gene expression by RNA-seq

TIA1 cytotoxic granule-associated RNA binding protein. The product encoded by this gene is a member of a RNA-binding protein family and possesses nucleolytic activity against cytotoxic lymphocyte (CTL) target cells. It has been suggested that this protein may be involved in the induction of apoptosis as it preferentially recognizes poly(A) homopolymers and induces DNA fragmentation in CTL targets. The major granule-associated species is a 15-kDa protein that is thought to be derived from the carboxyl terminus of the 40-kDa product by proteolytic processing. Alternative splicing resulting in different isoforms of this gene product has been described in the literature. [provided by RefSeq, Jul 2008] (NCBI Entrez Gene Database, 7072)

Increased expression (234):
HKDC1, SIGLEC10, MLN, ANGPTL6, CDH5, FAM86B2, SVOP, SCN10A, SH2D6, MAGIX, TMEM139, ASB15, MYADM, ERICH6B, CNTNAP4, SLC27A4, MOV10L1, C11orf87, CPZ, TLCD3B, IGFBP7, CCN4, KCNA1, NTRK2, SPATS1,
MYL10, WNK4, RPL3L, MSC, TP53INP2, SLC46A3, SIX2, SIGLECL1, HRH1, FOXQ1, SLC5A7, SLC6A19, SLC6A1, MS4A4E, ADGRE3, ZNF503, GLUD2, DCAF4L1, AVP, FBXW9, ERLIN1, NUDT18, RHOXF2, S100A5, NPIPA8,
GNRHR, LRRC61, OTUD6A, SERF1A, PRSS41, HES4, MAP7D2, TM4SF20, CCNB3, NOD2, SIGLEC1, GABRA4, MYOM2, BHMT2, ACKR5, SCEL, RD3, FRG2C, TAF9B, SMPX, CYLC2, OR1C1, FCMR, GRAP, CLDN16,
YIPF7, YPEL4, LY6S, H2BK1, C20orf204, SERTM2, CPHXL, GARIN6, AJM1, PACC1, ELFN2, LY6H, ARL14EPL, OR7D2, AGT, CCR6, TNFRSF19, MAGEB1, TUBA3E, PCDHA7, RAET1E, SCARA5, NCBP2L, CLIP4, DNASE2B,
OVOL3, CNTN6, UGT2A1, LTK, IL16, OOSP2, S100G, CCR4, PRR4, PLCB4, EIF2B1, PLA2G4E, NANOGNB, CDHR5, FAM20C, SPATA4, CDH10, PAGE4, MAB21L1, TRIM55, LMOD3, VWA3B, CXCR2, AQP3, BTNL9,
MBOAT4, TMEM132D, ZSCAN4, MR1, PKDREJ, CEBPE, UBQLNL, DQX1, OTC, PIH1D2, CHI3L2, EMILIN1, CITED1, DDI1, OTP, C10orf105, SYT5, GOLGA8T, RIIAD1, HLA-DQB2, MZB1, CFH, NYX, ALDH3A1, AKR7A3,
KLK15, CFAP47, DMRTA2, C8B, SLCO2B1, CTXN2, SULT1E1, AMN, ANKRD55, GPR61, LCT, PLA2G4D, GYS2, TAS2R40, TGM3, SAP25, DLL4, SYTL4, LAMP5, WFDC10A, UBAP2L, SERPINC1, CD28, IL17B, OR56A5,
PNLDC1, BOLA2, LEP, SMCO3, RHOJ, NPC1L1, POPDC2, CHRM4, USP17L2, MME, NUTM2B, GDPD1, ECM1, SGCA, PRSS57, IL12A, FOSB, SCGB1A1, AMER2, AMDHD1, TPST1, GNG2, FAM114A2, WDR93, PHLPP1,
RAB40C, PKDCC, PRH2, RSPH10B, NTNG2, C17orf58, TMC3, TECR, TCHP, HNRNPA1L2, CEP20, ZNF669, USP47, SPNS1, LEFTY2, SEC61A1, ART5, PLAGL1, LMNB2, SLCO2A1, NDST3, PARP8, ZNF236, NUB1, TRMT13,
MTMR8, TMEM63B, GPT2, NANS, GNL2, AHNAK, IRF2BP1, METTL23, SETDB2

Decreased expression (92):
PLA2G4B, CCDC68, ALX3, RUBCNL, MGARP, PNKD, SLCO1B1, POLQ, HIPK3, HEPHL1, TMC1, TBC1D30, PSD2, REEP2, FSTL5, GNPTAB, SPON2, B3GALT2, SNX8, TMEM106B, ADD3, COX8C, ZNF25, TAB3, SLC22A25,
TNFRSF18, GJA5, INHBC, NIPSNAP3B, ENPEP, RTN3, ZFTRAF1, DUSP13B, TMEM52, TTC22, EXTL1, PLET1, LYL1, TSLP, INCA1, NAT2, ADAM12, CNR1, MAP1A, GRIN1, NPPA, FLVCR1, CPO, ITGAM, RWDD2B,
ARHGEF12, UPK2, CCDC74B, SYAP1, LTBR, KIF15, TMEM79, TUBA8, LAS1L, KBTBD6, TRAIP, NUP98, CHCHD3, AP4B1, H2BC10, TENT5A, COIL, MLPH, ZWINT, ZNF155, CACNA1H, TDP2, USP33, RLIM, UNC5D,
B3GAT1, BROX, SRSF10, TRIM22, ZMAT3, FHIP2B, TIA1, CATSPER4, AQP11, MRPL55, SNX1, SLC38A10, CADM2, PLAC9, SLC16A14, TSPAN6, SNX13
